Organism: Homo sapiens
Source: Enrichr library HDSigDB Human 2021
Set type: gene signatures collected for Huntington's disease research
Resource: https://www.hdinhd.org/

Genes (76):
EPB41L4B PDHB BEAN1 COL9A2 GPRASP2 SOBP GPI SLIT1 DCX OLFM3 GNG3 PPL TMPRSS5 SLC34A3 SFMBT2 NPB GREB1L CHDH VILL MACROD1 GUF1 POU6F2 PCDH19 COPG1 ARMCX5-GPRASP2
ZNF488 ACY3 DRC2 TMEM210 SMIM24 SLC1A6 MYL6B GREB1 LRRN3 WDR6 WT1 RLN2 MRI1 NR1D2 ASL NCOR1 INSYN2B PCDH20 CCDC177 TNNT2 TNFRSF13C SLC45A3 ZNF618 OSBPL5 TMEM117
ECE2 TBKBP1 HTR2C ZNF7 TCERG1 PLAC9 LRFN2 LY6H BEGAIN SEMA3A DCDC2 RLN1 ARHGEF7 KLHL35 TMEM254 SMOC1 GLI1 CAMK2N2 HOOK2 ISLR2 STMN2 ASB16 DUSP23 DLEU7 NTNG1
VSIG8

Set: Up-regulated Genes In R6/2 LNA-SCB Vs WT LNA-SCB Mice GSE85126
Study: GSE85126
